# ATN1

Organism: Homo sapiens
Source: CM4AI KOLF21J CRISPRi Gene Perturbation Atlas, Harmonizome

Up-regulated genes (258):
ABCA13, ABCB11, ACADL, ADAMTS6, AGA, AKR1B15, AKR7A3, AKR7L, ALAS2, ALOX15, ANGPTL8, ANKRD61, ANKRD62, APLN, ARFGAP1, ARHGAP15, ARL14EPL, ARMCX5-GPRASP2, ATOH7, ATP13A4, ATPAF2, AVPR1B, B4GALNT1, BATF, BCL2A1,
BCL2L15, BEX5, BLMH, BMP5, BMP8A, BRMS1, C11orf87, C1orf141, C2orf78, C9orf50, CALR3, CD226, CD79A, CDH5, CEP295NL, CFAP126, CFB, CHML, CLDN2, CMPK2, CNTN6, COL19A1, COL6A3, CREBZF, CRYBA1,
CUX1, CXorf58, CYP4B1, DDRGK1, DENND2D, DMRT2, DNAJB13, DNAJC30, DSG1, E2F2, EDA2R, EDAR, EGFL6, EMP1, EMX2, ERAP2, ERLN, ETV2, EXOC1L, FADS2, FAM184B, FAM186A, FAM216B, FAM3B, FAM81B,
FBXO40, FETUB, FJX1, FKBP1B, FOXP3, FRMPD3, GABRA4, GABRD, GARIN1A, GARIN5A, GBP3, GDNF, GIMAP4, GJD2, GOLGA6L2, GPR50, GPR61, GRAPL, GRID2, H2BW2, H4C14, HAVCR1, HCRTR2, HEATR9, HES2,
HLX, HMOX2, HPCAL4, HPGDS, HS1BP3, IDI2, IFITM10, IFT27, IL10RB, INVS, ITGAD, ITPRID1, JAK3, KCNJ5, KCNK4, KIAA0930, KIAA1217, KLK7, KLLN, KLRF1, KRABD3, LCN12, LCP2, LOC124906010, LRIT3,
LRRC24, LRRN4CL, LVRN, MAGEA4, MAPK14, MBOAT4, MDH2, MEIS1, MEP1A, MESD, MINAR2, MKRN3, MOV10L1, MS4A15, MS4A5, MST1R, MTNR1B, MUC5B, MUC6, MYPN, NCMAP, NCR3, NDST4, NFATC4, NKPD1,
NOTUM, NPIPA8, NR1H4, NT5DC2, NTN5, NUDT16, OR2T8, OR8D4, OR8H1, OR9Q1, OTOR, OVCH2, OVOL3, P2RY8, PCBP4, PCDHB6, PDCD1LG2, PGM5, PGR, PHOX2A, PIP, PLCD4, PMCH, POTEF, POU4F2,
PPA2, PPIB, PRDM16, PSD2, PTGIR, PTN, PUSL1, RPEL1, RPS4X, RRP7A, RSAD1, RSPH10B, S100P, SAMD11, SAMM50, SERPINB11, SFRP4, SFTA2, SH3TC2, SIGLEC1, SIX2, SLAIN1, SLC16A8, SLC1A7, SLC23A3,
SLC25A15, SLC38A11, SLC46A2, SLC46A3, SLC6A19, SLC6A7, SLC7A4, SLX1A, SMCO3, SNX21, SORT1, SPATA31F1, SPDEF, SPINK4, SPRR2A, STARD6, STK38L, STKLD1, STX8, SYBU, SYT12, SYT16, TBC1D3, TBPL2, TBXT,
TDRD10, TEKT2, TEX19, TF, TGM1, TGM5, TIGIT, TLR8, TMEM51, TOMM22, TP53I11, TPPP3, TRAT1, TREML1, TRIM11, TRIM15, TRPV5, TTC1, TXK, UCN, UCN2, UGT1A1, UMOD, UMODL1, URB1,
VSIG10L2, WFDC9, ZIC4, ZNF276, ZNF483, ZNF565, ZNF575, ZNF75A
